Set: GSE202434,GSE202438 2 V 14 TALAZOPARIB HUMAN
Species: Homo sapiens
Database: Enrichr library RummaGEO DrugPerturbations 2025
Study: GSE202434, GSE202438
Set type: genes differentially expressed after treatment with a drug or compound
Resource: https://rummageo.com/

Up-regulated or higher (1418):
RAB43, EPCAM, PRRT2, SEZ6L2, PAQR8, SLC26A4, ZNF682, IFT140, SSTR1, CACNG6, FANCA, LTBP4, DNM1, EXD3, LARGE2, PPP6R2, DNPH1, BCAM, GKN1, NBEAL2, ZBTB7A, DTX3, PLXND1, NXPE4, MIMS2,
LMF1, GLT8D1, BMX, BEGAIN, H3-5, DCLK2, MYO18A, ARAP1, MROH6, AQP12B, ZNRF1, INSIG1, TMEM132D, SGSM3, ZNF836, CLNS1A, SMPDL3B, CALM3, MMP11, INPP5E, TPGS2, MAP6, CARMIL2, ING5, C17orf107,
LUZP2, HMG20B, SPACA9, EEF1AKMT2, OSBPL7, INSYN1, BMP5, CBX7, CTPS2, KNDC1, KIFC2, NFE2, REEP6, CSPG5, PLXNB2, CFTR, CHURC1, RCAN2, IFT122, SPIN2B, COQ8A, IL17D, SMG6, ALPK2, PPFIA4,
CRIP3, GSTA4, CDKN2C, CREB3L4, PROB1, TMEM8B, SYTL5, DOC2A, PLPP4, WDR5, IDH2, MMP24, ACAD9, EBF3, CLDN2, KLHDC2, CIMIP2C, ZHX2, HEBP1, LIPH, APBB1, IGFBP7, HABP4, C2orf68, AS3MT,
NACC1, PIGX, KIRREL2, HOXB4, OR5P3, P3H4, B3GAT1, NFATC1, WRAP73, HOXC9, MAF1, NUMBL, HNRNPDL, ROGDI, SMIM19, TP53I11, C1R, DHODH, UST, PSPH, APEX1, NAGA, IDUA, KIAA0930, OLFML2B,
DNAH2, ELANE, EXOSC6, ASMTL, AOPEP, FNDC10, INSM1, STK32B, SPA17, FRAT2, DEAF1, C1QTNF6, ZNF362, TBC1D17, CENPT, MDFI, ZAN, CDK10, TCEAL6, PCBD2, SCARF2, WNT5B, HERC5, CHKB, ZNF442,
DPH6, TFEB, RWDD2B, WNT5A, PTGR3, FAM47E-STBD1, MED22, NPIPA2, ARVCF, CCNK, GNG4, CPNE2, P4HA1, FADS2, ZMYND15, ZNF735, GAA, CDKN3, WSCD2, NAA80, ADAMTSL2, ATOH8, PTGIS, TYSND1, DCAKD,
FOS, PGLYRP3, COG4, P2RX6, HDAC11, TNFSF10, SLC41A3, SDF4, CBY1, MEGF6, XYLT2, PACS1, SIRT5, OR4X1, CD24, HSF4, C1RL, ZNF880, ABCC3, RHPN1, TIPE1, USP20, TAF1C, PIP5K1C, NUDT13,
SUGCT, CPZ, MEIS3, AGRN, PDLIM1, CCDC149, MMP24OS, CARMIL3, ZNF568, COL18A1, MTARC1, NKD2, HNRNPD, SMPD1, CHST13, OSGEP, EDN1, IL27RA, MAN1B1, FAAP100, MAPK12, PRR36, NOTUM, TXNRD3, ALDH4A1,
JMJD7, PBXIP1, NRSN2, OR2T8, PLEKHG1, TMEM230, PLCD1, STK33, RCCD1, ALOX12B, PROSER3, TFAP2A, OR51B5, SP8, HS6ST1, PHB2, GATD1, DNAH5, TMEM121, MRC2, SEMA3E, MLLT6, PTGS1, NPPB, CFAP410,
LPCAT4, IL11RA, IMPA2, MXRA5, CORO6, TCAF2, THBS3, C8orf82, TLCD1, FXN, CLCN2, ARRB2, LGALS3BP, NKX3-2, CAMKV, PCCB, BTBD2, PRKCQ, ACTMAP, FIBCD1, MEGF8, LOC102724560, TCF7L1, TOP3B, GAS7,
ADAM11, PLOD1, NPPC, SYCE2, TAB1, PADI2, GATD3, BMP7, OTX1, SRGAP2, OCLN, AIFM3, ZNF618, TMOD1, ZDHHC11B, PLXNB1, C14orf93, NEK8, ACSF3, HR, FAM86B1, ZDHHC1, PWWP3A, PTMA, CDK16,
UBA7, RNASE4, CCDC78, DCAF4, TRIM59, ZNF497, PANX2, MATN2, TCEAL4, RAD23A, PGAM4, MXD4, HADH, RNF43, MLIP, MACC1, CYBB, RAB36, ASIC3, MT1M, RGS5, GABARAPL1, PYGL, VAX2, C1orf226,
FSD1, BACE2, KMT5C, CTNNBIP1, PLD2, TPPP, RIBC1, SAYSD1, OR2V2, MPND, LOC102724023, RECQL5, POLR3GL, TKFC, TKT, METAP1D, RGS12, ZNF879, MRPS16, SLC7A13, TNFSF18, NUP210L, UROS, DNAAF3, FAM43B,
BNIP3, SAMD11, PYROXD2, COQ9, CORO7-PAM16, TRPM4, NCKIPSD, ZNF853, TMT1A, SLC44A2, EPHA10, TENM2, TP53, PPP1R3G, POU6F1, GATB, WNT10A, TSPAN8, PCSK4, ANXA3, ZCCHC18, LACTBL1, RSKR, PTPRZ1, RIPOR3,
SEMA6C, BPHL, SELENON, KCNQ1, MYH3, HDDC3, ACADVL, HERC6, GRIK5, LSR, ADAMTS13, GALNS, HTR1D, ADCK1, ZFPM1, LRIG1, MX2, FOLR2, TNK2, CYSLTR2, NDRG2, NDST2, CD99L2, CERCAM, RLN2,
ISM2, SET, PGAP3, C6orf132, PDE9A, NREP, SLC6A8, ETV6, HLA-DQB2, CIRBP, DCAF8L2, IFT27, TINF2, GPT, XKR5, DMTN, ACACB, MKX, TNFRSF1A, GALT, ALDH3A1, TEF, SPATA20, FAM149A, LMNB2,
SLC37A4, FAXDC2, HNRNPA3, PADI1, ANGPT4, KIRREL3, SYTL1, NCAM1, HCN2, TP53I3, SLC38A10, FOSB, CTDSP1, GNAO1, NECAB3, ATG16L2, GFRA3, OLFML2A, PRR11, MB, FBLN5, HAUS1, SEMA4F, UTS2, EVL,
DGKQ, SUMF1, C1QL1, ARHGDIG, ADRA2C, AIF1L, ALDH3B1, WDR90, TMPRSS2, SEMA4D, SHFL, B3GNT9, GLG1, TTLL1, VPS4A, EGLN3, MOK, CRACDL, ASAP3, POLR2J3, FDCSP, TRIM65, ITGA3, CTSV, SPARC,
VPS51, DCP1B, C8orf88, MAN2C1, LRRC56, TMCO6, NEURL1B, FKBP3, CPA4, KAZALD1, CFAP46, RASA4, P4HTM, ORAI3, ZNF766, PPIL2, GINS2, ATL3, LYRM9, SYT17, LORICRIN, DLK2, PGAP1, HMGN1, FRAT1,
DNAJB12, MAGEF1, CERK, RALGDS, DBNDD1, TM7SF2, AGBL5, SCRIB, ITGB4, NEK6, OGDHL, NOVA1, CYB561, AK5, FKBP7, FBXL8, PDE1A, MAP2K6, JMJD8, DCDC2, MLLT1, SUN2, PGGHG, TBC1D3L, ACTRT3,
HYKK, RXRB, DAZAP1, GNAI2, SLC25A6, EFNB3, TGIF2, RHOJ, RXRA, ARHGAP33, CD99, SEPTIN4, LYPD6B, RFLNB, SCNN1A, ARHGAP8, ALPP, NLGN2, CDH19, USP5, PABPN1, CGREF1, FOXL2, MMAB, HTR6,
KLRK1, TMEM129, CCDC74A, C1GALT1C1, PRR15, RASA4B, ARHGEF35, CDCA3, HLA-DMB, ZNF829, SPTBN2, SSH3, HID1, TBX1, CCDC180, FAM228B, CNPPD1, SLC38A7, C21orf58, MPP2, ABCD4, ZNF219, CLYBL, BNIP3L, STK25,
BMP1, DNPEP, TNS2, PALMD, JPH1, RLN1, MAP3K14, M1AP, CCDC102A, AGER, COL6A5, PTGR2, SARDH, INAFM2, CLMB, DXO, HLA-F, NADSYN1, LRRC51, SGSM2, ZBTB42, TTC39B, FRAS1, JDP2, CARD8,
FBXO17, MED11, ACY1, FBXW4, NDST3, FAM234A, HLA-DMA, OGFOD3, STYX, RTL8A, CEP70, SPEG, CC2D1A, FOXN4, CPSF1, TTC12, HOXB2, CYB5D2, HDAC10, BRD7, YPEL1, CENPP, AJM1, IFI44, RNF130,
MOGS, CDCA7L, AHDC1, MC1R, DVL1, TAPBPL, METTL27, GSN, RBM23, TUBB2B, HDAC6, ARLN, MTHFSD, PACS2, PTGFRN, CEP250, EID2B, DNASE2, NTF3, ZDHHC16, CCDC183, PPP1R13L, GALNT17, RNF144B, MAGED4,
PLA2G6, PROM1, ZDHHC8, MDH1B, TMEM141, BICRA, FHL5, TYK2, PRMT2, GRID1, PCDHB15, ARHGEF1, ANKRD13B, FZD2, MATCAP1, NOXA1, SLC66A3, LRRC3, GRAMD4, STMN1, ANP32B, PRXL2C, SEMA6B, FZR1, LONP1,
MAGED4B, PDZD4, RETREG2, SEMA5A, CDK5RAP3, HOXB9, C17orf58, UBTF, MAOA, FANCC, CROCC, HLA-C, TNFSF12, FCGRT, GRIK4, NADK, MICALL2, TLE4, CRAT, ANXA8L1, ASTN2, SLFN13, HEMK1, THEM6, PRX,
SIRT3, OBSL1, FAM149B1, CBX6, PKN3, SCN5A, TNN, RGL2, ANOS1, THOC6, IFT38, NPIPA8, CD74, ACCS, PRSS53, MYCN, DMAC2L, CACNA2D3, PALD1, DBNL, SLC4A3, AFMID, FBRSL1, UBE2D4, SBSPON,
PTPN18, C9orf40, FGF1, CTSF, ZNF358, LOXL1, NOX3, BORCS8-MEF2B, LRSAM1, SAPCD1, CYB5R3, ZNF839, TYRP1, NMU, ARHGDIB, ZNF395, PCK2, ZCCHC24, CNTN5, EPS8L2, HEYL, ZNF276, EMC10, PARP10, IRF9,
HNRNPA1, PIR, MAPKAP1, CTC1, GAS6, RASSF4, ELFN2, C5, TMEM25, MARVELD1, RFX8, TCTN3, CHDH, PIK3R2, RPL3, TBC1D3D, CHL1, HEXD, PCSK2, ZNF90, PGAP2, RAB40B, HSD17B4, IL17RC, PIGZ,
TPT1, NDRG4, HNRNPUL2, OXA1L, RERG, PSME1, ARSD, EFEMP2, KLHL22, EIF4E3, ICOSLG, RPL7A, SCLY, MYEF2, LMX1B, CLASP1, ATRAID, PCDHB9, LZTR1, CADM1, HPS6, UBAC1, ACBD4, ATG10, ATXN3,
LDHA, TSNARE1, SCG2, TAF15, TSPOAP1, AKR1B10, BRF1, SOX10, ZSCAN18, GALNT14, AQP5, BCO1, ADAMTS7, GRAMD1C, GTF3C5, SREBF1, SPATA7, TMEM229B, DGCR2, APOBEC3F, ATP6V1G3, SMC1B, TRAPPC9, SFRP5, HOMEZ,
RECK, EIF3L, BFSP1, SUMF2, NLRX1, UFSP2, D2HGDH, DCAF11, CCDC40, CDK18, QPCTL, RCN1, ST3GAL5, APCDD1, NPTX1, ACTR10, ZFYVE21, EFEMP1, CPNE7, LZTS3, IGSF9, KATNB1, NIPSNAP2, B4GALNT3, ZFP14,
SLC6A20, CAMK2B, CALHM6, EFNA3, C17orf113, GXYLT2, TRIOBP, APOL3, SFXN3, DAPK1, C4A, MARCKS, FOXA3, PLEKHG4B, IGFBPL1, PHF19, ZNF793, ZDHHC23, ABHD1, LHPP, LRFN3, SLC29A4, RFX2, DNAJC30, PIEZO1,
RNPEPL1, MCM5, ITPKB, CCDC190, GNAZ, NCOA3, NUDT19, GAL3ST1, FAM53B, SLC25A42, FBLN1, MAP4K1, ZNF517, C11orf52, H2AZ2, C11orf71, COL8A2, AXL, CTSA, ZNF606, GYG2, ZNF257, ADAMTS10, MSI1, GAD1,
FRS3, WDR31, MAN2B1, PDZD7, SCAP, FBXL16, C2orf81, BMP4, HNRNPA1L3, CNOT3, MOV10L1, SHANK2, RNF31, PHF7, HCN1, CUEDC1, ZNF345, ABCB6, GCNT1, ADGRB2, PRSS23, CA9, CYTH2, NUCB1, BRSK2,
NOG, USP2, ZNF630, PLCB3, GLUL, GRN, TMEM254, MALL, KLF16, PLXNB3, PTCH1, PRTN3, FOXS1, MYLK2, SAMD1, AHCY, MAMDC2, SLC27A1, ZNF790, PHKA2, GARIN5A, ATP6V1B1, ALDH7A1, VIPR1, GABBR1,
TMEM145, CABYR, DORIP1, SLC16A5, CUTC, ADAMTS14, ST6GALNAC6, NF2, ZNF85, SLC2A11, ALOX5AP, NSMCE4A, ZNF865, THAP8, CCDC97, NSUN7, EID2, SPNS1, NELL1, COBL, FKBP10, ZNF429, PTH1R, MISO1, ERVMER34-1,
NKX2-3, ENTR1, KYAT1, APEH, FBXO25, C1orf53, CLDN10, FAM120C, CHEK2, PARD3B, C19orf73, TSHZ3, HPDL, ALDH5A1, FAM171A2, FCSK, FOXP4, DKK3, BTN3A3, DRC4, TAPBP, LPIN3, DERA, PIWIL3, PALM,
DMPK, WBP1L, ZNF420, DERL3, LHFPL6, TEAD2, TSPAN7, HLA-DRB1, MEST, HSD11B2, PNPO, MGP, HLA-DRB5, PSMD7, PLA2G1B, NAE1, FHIP1A, SYNPO2, DEPTOR, PTGR1, SLC25A23, ZNF528, DPEP2, BICC1, RNF157,
DDI1, NUTM2D, DDIT4, EXOC3L1, MVK, IFITM1, COCH, EAPP, FBXO43, GLI1, BEND5, PPP2R2D, CALHM2, ATN1, ZBTB22, EPHX4, SLC16A10, CABIN1, ADAMTS12, CASKIN1, GPC1, PRDM16, MAGED1, MRGPRD, SPATA22,
PHGDH, PRELID2, CADM4, ZNF610, CELF5, TMEM259, SFRP4, SMOX, RIMKLB, NEIL1, SOAT1, N4BP2L1, MUC1, MPLKIP, GRK6, ITM2C, ICA1L, AMACR, ETNK2, CHAF1B, SLC24A3, CETN3, PELI3, SPG7, DVL2,
VMAC, SPPL2B, FARP1, PGAP4, PPP1R37, ACTR1B, STK11IP, PDK3, NUDT11, TSPAN5, CES2, SHISA5, CCDC80, DACT2, ERBB2, SPANXA2, ATRNL1, RHBG, RASD2, TMEM107, NCS1, PFKL, PLEKHA2, SOX12, GPSM1,
PSKH1, CRISP3, ADGRL1, CDKN1B, HBG2, LIX1L, DDX50, CPNE1, ATP13A2, HDHD5, SIRPA, PTEN, RGS3, VPS9D1, ERG28, ANAPC16, EXPH5, FHIP2B, TFDP2, ASIC1, SH3RF2, FAM131A, APOL1, HAUS4, PRKCZ,
GLB1L2, ACOT13, INSR, E2F2, EMID1, CST7, VAC14, NIPSNAP1, CX3CL1, SULF1, SLC33A2, LECT2, L3MBTL1, MAZ, VCF2, IL10RB, GPR108, HLA-DRB3, LIAT1, RUFY4, COPS3, EVI5L, DYSF, SEMA4G, PKP3,
MVB12B, SH2B1, POLM, APLP1, CTDSPL, CMC4, MTMR9, UNC13D, BCKDHA, GLB1L, CCDC77, SAPCD2, C1QTNF7, CLDN11, DGLUCY, JUND, TCEAL8, MELTF, APOBEC3C, SDR42E1, LITAF, LRRC20, BRD3OS, FGFBP3, CACNG4,
ENOX1, ANKZF1, RPL12, SORBS3, RIPOR1, TMEM44, ITGB5, MX1, PBLD, IL17RD, CIB3, C4B, ERICH5, SFXN2, EHD2, REPS2, GAS2L1, ASH2L, EFCAB11, SF3A2, MED25, NPC2, SLC28A3, RTKN2, PPL,
CPVL, OLFM1, KRT19, ODAM, RGL3, PPP1R3E, ADORA1, KDELR1, SAP30, ABCA2, IMPDH2, ARHGDIA, GIT1, PLD3, CSNK1G2, WT1, PPP2R5C, P2RX4, DACT1, TRAPPC6A, PARVG, ARRDC1, IRX3, COL27A1, SEPTIN9,
HMGN5, NFIX, WDR59, ACSF2, QARS1, FAXC, WWOX, SKA2, CERS4, C9orf153, SLC16A9, RORA, VSIG10L, MACROH2A2, NEBL, ANO7, BTN3A2, SLC29A2, GIGYF1, TCF25, UBXN6, COPS7A, CXADR, EBF4, IFIT1,
ZNF446, LRRTM2, PODN, REXO2, COL13A1, ACD, DUSP2, LDB2, CRTC1, DDR1, CRIP2, LGALS4, PDCD4, FOXO6, ZMIZ2, CHTF8, ZER1, HLA-DRA, FLT3LG, SMIM44, ANAPC7, TCAF1, PDGFD, BOK, LTBP3,
CFAP263, LTBR, RABL6, GGA1, NACA2, CFH, SPAG16, ISCA1, ACSM3, HOXB6, DMBT1, SCRN2, PPP2R3B, FHOD1, RTP4, SCUBE1, ZFP41, KCNJ12, CAMKK1, TMEM143, HPS1, ECH1, DIPK1B, ZNF837, TGFBI,
TMEM63C, CARD19, RAB6C, ANAPC2, RNF141, GINM1, CCDC191, MKNK2, NQO1, NRARP, DPP7, LYNX1, MN1, MSH5, RIN3, ENO2, CPA1, MTHFD1L, TSC22D3, NMI, TMEM59L, AP1G2, KHDRBS3, FBF1, XKR8,
FBXO31, HAUS5, SHMT1, PSME3IP1, SIX3, CXCL10, SOBP, ANXA11, CCDC74B, FBXO27, ZNF716, MXD3, EWSR1, C1QTNF3, KCNIP3, GRHPR, FOXQ1, FGF11, TMEM94, MORN1, TUBA1A, DMKN, MMS19, GRIN2A, PNMA6A,
CCAR2, TIMP2, SYNGR1, GPR155, SCARA3, CFHR1, NPAS1, MEN1, PGRMC2, BCL11B, CFI, CCNL2, KLHDC9, XRCC3, TMEM175, DPYSL2, EFNB1, ING4, PCYOX1L, LRFN1, AMH, SH3GLB2, OARD1, RFLNA, EPOR,
HLA-DPA1, LOXL4, SLC4A5, SYT8, TMEM250, HLA-B, SMPD3, PCBD1, ISCA2, IHH, CTIF, LYPD4, NICN1, SLC25A16, MEGF10, TOX2, AKR1C3, SSBP3, DPP3, C17orf100, MORN4, RAB11FIP4, NSMF, SHC3, RIBC2,
SFI1, EPOP, ATP8B3, ACOT11, LLGL2, SDHAF4, CDYL2, CCDC71, TLE2, MAMDC4, AKTIP, B4GALNT4, RNF152, PDK2, TUBGCP6, PLEKHS1, PTPRB, TSPAN9

Down-regulated or lower (955):
USP17L2, PPP2R2B, LMO2, HSPB3, PPP1R15A, SLC14A1, AMZ1, MMP12, BET1, SERINC2, PAQR5, TNFAIP6, LIN28B, TMC5, FMOD, CD79B, FRG2B, BPIFB4, COL5A3, SFRP1, SEPSECS, SCN2A, FAM167A, NKAIN4, TNFRSF9,
BIRC7, PI3, DNAJC1, KRT78, SV2A, XIRP2, PLD5, NEU4, BMP2, CDH4, ULBP2, N4BP3, ADAP2, ENTPD3, KCNQ3, PLCB1, SHROOM4, BDKRB2, AOX1, SACK1F, CGNL1, PLK3, KCTD11, RNF19B, NR4A3,
PAEP, TNFSF15, KCNK5, AGMO, ZNF662, ACOXL, F5, IL2RG, ZNF185, SLC26A11, SLCO4A1, DTNA, ARC, AP1S3, MXD1, CACNA1H, BIRC3, FSTL5, MSX2, PIK3CG, SULT1C4, CSRP1, PEG10, NSG2, SCNN1B,
CEACAM1, YRDC, KRT6A, DRGX, GKN1, GAB3, DUSP5, IQSEC2, RASGEF1A, ALDH1A2, ANKLE2, FOXO1, MAFF, CLMP, IL1A, MGLL, SACK1A, GRIP2, H2BC21, DLL4, GPR173, GLIS1, LYVE1, PROCR, TRIM71,
SDC1, ARMCX2, VWA5A, KIAA1755, MYEOV, MAP7, H1-6, PLCL2, KRT75, CTSE, UBASH3A, SMOX, TG, USH1C, ZNF287, DRAXIN, JUP, CYTIP, TMEM35A, TRIM43, KIF21B, TRAF1, TLR8, ALAS2, LCN2,
STPG4, RNF112, DCUN1D3, TMEM156, SYT12, TSPAN19, RPH3AL, GOLGA6C, IL26, FGB, MYO16, SCNN1G, BICDL1, IL6R, FMNL1, RASGRF2, FHL2, ANPEP, MUC5AC, PROSER2, CXCL8, GRB14, CSF1R, DNAH17, BEST1,
AGR2, GDF15, TFEC, IL36RN, FLRT2, PMEPA1, ICAM1, CXCR4, TCIM, KRT17, BCO2, ADRA2A, CHRNA4, FLT1, COL1A2, WNT1, CCDC71L, FAM90A24, PXDNL, TGFBR3, ZFP3, LIPK, PTPN7, INPP1, SBSN,
MAGEA6, FYB2, MPZ, POU5F1B, IL18R1, SACK1B, TECTB, SYN1, ADPRHL1, FES, P3H3, ITGAX, MEP1B, PEX5L, NFKB2, FZD8, AQP9, ATP2A3, SPECC1, CDH18, SMPDL3A, FBF1, SELL, GFPT2, SMOC1,
GABRA4, STC1, PAQR9, CD300LB, EPB41L4B, MAGEA1, CSF3, TRIM29, ENPP3, ERBB4, CLDN12, CHI3L1, ELMOD1, ADAMTS1, TAC1, NFKBIZ, PCK1, TMCC3, KLF5, EGR4, COL22A1, DCAF4L1, C3AR1, SOS1, MOSPD1,
FAM174B, WDR72, TFF2, ABCA13, HSD11B1, DCLK1, ATP8B4, CYP3A4, DLX3, THBD, SEMA3C, DDX53, IL18, TRPA1, LAMB3, RHOH, GADD45A, ADRB2, NTRK1, NEURL3, PCDHGC5, CILP, PRSS56, ABCB1, SGCE,
DYRK3, C12orf56, ISM1, ADGRF4, ELF3, PCP4L1, CYB5R2, WIPF1, MAGEC2, IFRD1, SLC37A2, PNPLA1, PTGFR, PTGS2, CD55, SHANK1, HBEGF, CD177, SOX8, C19orf84, FABP4, SERPINE1, RFPL4AL1, EGFLAM, PKMYT1,
AQP2, SRGN, TAF13, TENM1, SELENBP1, SDR16C5, POPDC1, NES, CCNA1, NIPAL4, CHST11, NME1-NME2, RAB38, CNGA3, NID2, CYP19A1, XIRP1, NCF2, CNTN6, PDZK1IP1, UNC13A, NPC1L1, LRG1, CTSL, RTL1,
SNAP25, POU2F2, GNGT2, FOXA2, LURAP1, TCF21, HEY1, ACP5, ISLR, SLC7A7, KCNS3, PHLDA1, MS4A7, CXCL3, ADAMTS18, SORCS1, KRT79, GREM1, TFAP2E, HAO1, ADGRG1, RTCA, DDX10, RND1, KCNV2,
GKN2, RASGEF1B, PRDM8, CALCR, ADRA1D, RGS2, GPR132, TTC22, ST18, SMIM32, LRP1B, RAP1B, MOCS1, GPC6, CDH11, RARRES1, KCTD14, SMIM14, FAM81A, GLRA3, INHBE, ESM1, BRINP2, DNER, CXCL2,
CSRNP1, GSDMC, DNAH3, TSPAN13, SELENOF, TMPRSS3, VEPH1, ANKRD55, TOX3, ZNF785, ADGRE1, ECM1, BCAS1, ANXA10, ATP6V0D2, CSAG2, KRTAP3-2, KRT81, TREM1, STX11, PHEX, NTNG2, HMOX1, CHRNA9, FGL1,
HS6ST3, ZC3H12A, MEFV, LRTM2, SLC9C1, GJB2, TDO2, CREB3L3, TNFSF14, TNF, PLPPR2, GRAMD1B, PKIB, PDE2A, SLC22A23, BNC1, SPX, ZBTB7C, MMP13, SRGAP1, SLC6A12, DOCK2, DUSP6, TM4SF20, CD53,
CIMAP2, FAM78B, S100A7, DIO3, CALCA, HSD3B2, DOCK4, PECAM1, OVCH1, SESN2, TRIM31, SNX31, ITGA5, SELENOP, GPCPD1, OTULINL, SLC37A1, WNT7A, DNTTIP2, H2BC12, GC, PAPPA2, CD82, UBXN10, SASH3,
CHI3L2, MYOZ3, HAP1, CTSS, PNLDC1, CPLX3, MISP, KLHDC7B, RHOU, SH3RF3, INSL4, STK32A, ARID3A, ASIC2, CST2, CES1, GPRIN3, STAT4, MMP10, GNA15, ARHGAP6, VNN1, KCNMA1, IGSF10, IL4I1,
CHIT1, MMP19, FZD1, BARX2, PLEKHG7, PLIN2, SPTLC3, SPINT2, SAA2, NLRP3, AKAP6, CREM, ZNF804A, MMP9, SLC17A8, MBD3L2, RETREG1, YAF2, GAGE12G, MAT1A, IL11, IGFBP1, SPATA31D3, HNF1A, ARID3B,
MAPK13, LRRTM4, SEMA7A, TRABD2B, SLAMF9, PLEKHH2, NOX5, RGS1, PTX3, MAGEA12, ZNF697, GABRA2, DNAAF3, ZNF502, SHC4, THSD7A, AADAC, LCP2, CTSC, CD200R1, UGT8, BMP10, FGG, CDPF1, FNDC7,
VWA3B, LPXN, SPATA31E1, CMYA5, LUM, CYP3A5, JAG1, CHRNA1, FGR, S100A8, KCNK1, CCKAR, POPDC3, NEK10, CD33, CPE, THEMIS2, SDC4, LDB2, TSPYL2, SLC37A3, CD69, PCDH9, HPGD, PRND,
TMEM255B, SLC20A1, PTK6, HSPB8, TNFSF9, RASGRP3, NAV3, FGF14, AREG, NUP42, SLC19A3, SQOR, H2BC4, FYB1, OXTR, TMBIM6, A2M, ZNF280A, LRRTM3, ALPK3, SOD2, RDH8, MAP3K8, TMTC1, SIRPB1,
CXCL6, TNFRSF10D, RCSD1, F2RL1, KRT4, EVC2, NR1H4, ZNF660, KLK6, CNTNAP4, RASL12, RASD1, ALLC, LPAR1, BEND4, MBNL3, PORCN, SYSRN, IGFN1, APOD, GCNA, CHGB, H2BC18, MGAM, ARHGAP20,
CCL3, CYTL1, H2BC15, PYCARD, ARL14EPL, MOBP, FER1L6, S100P, IP6K3, NMNAT2, DHRS9, MAGEA2, CAMK1G, DENND2C, GLDN, SLC7A8, IL36R, HKDC1, DUS4L-BCAP29, MUC13, CYP2B6, PTGES, GLIPR1, ZCCHC12, CHAC1,
TDRD15, CPO, ARHGAP36, L3MBTL4, GPNMB, RFPL4B, NPRL3, NRCAM, ATG4A, SPINK1, VDAC2, ZMAT4, PCDH1, KYNU, CXCR3, MUC17, IL13RA2, FSCN1, METTL21C, SERPINA1, C2orf78, GCNT2, H3-7, CFAP299, WSCD1,
BCAT1, SACK1C, GRHL3, PTK2B, PPP2R2C, ARL4D, SUSD5, SOX5, BATF2, MT1G, CXCL1, IL9, TMEM100, PLXNA2, MCEMP1, TAF11L11, PDE10A, TRIM63, LTBP3, SERPINA3, ZNF385D, LPAR6, C4BPA, MMP3, SERPINB8,
TRIL, GPR65, TDRD9, MCTP1, KLHL14, SMAGP, F13A1, NTS, SP140, FHDC1, PCSK1, BDKRB1, PIK3C2G, LETM2, RND3, FRMD7, ATP10A, LIF, CABP4, H2BC11, PRRX1, PAG1, FASLG, DLC1, SLC22A4,
SAMD5, TMEM233, AP3B2, SERPINB2, CYRIA, NABP1, MMRN2, SERPIND1, UGT1A7, VWA5B1, INSC, HCLS1, TM4SF5, PLB1, SLC26A9, GIMAP6, IL6, MAL2, IQCJ, INHBA, MFAP4, DCSTAMP, SLC26A7, NUP62CL, FRG2,
HSPA14, PRSS22, LBP, RGS17, SCG5, NALF1, TIE1, LYZ, EREG, KRT6B, COLEC10, C1orf52, SPRR2D, AQP3, ZKSCAN5, RAB39B, INAVA, CYP27B1, OLFML3, GCH1, CYP1A1, GAGE12J, NUAK2, SOST, ESAM,
TCN1, GPR37, WLS, CH25H, KPNA7, CDH13, MPP4, KCNN3, IL24, PAMR1, VSIG1, CXCL5, SLC16A2, H2BC26, ITIH3, CST1, BASP1, IL33, EGFL6, ITGAM, TNFSF13B, EXOC3L2, MYPN, TIPE3, PON1,
C1orf94, GABRB1, TMEM171, MAGEA11, FCGBP, DDIT4L, ATF3, SYT7, NCOR2, ASTN1, OASL, ARL14, TMEM243, MAP4K5, PIWIL1, ABCB11, CCL26, GIMAP8, ROBO4, LAPTM5, IL4R, GPX3, CSPG4, RAET1E, STEAP1,
C10orf90, TRIM43B, IL1B, PID1, FMN2, SLC38A1, GHR, PPARGC1A, SERPINE3, GPR50, RHCG, PSD4, GAP43, AWAT2, SLC16A6, GCNT3, TRPV3, PLP1, DRAM1, SLC39A8, LACTB, ACP3, H4C15, ASB2, F2RL2,
BCL2L10, APOB, LRTM3, CXXC1, HMGA2, MCAM, ABCA4, RTN4RL2, SGCD, PPFIBP2, FCGR1A, SLC43A3, SH2D1B, HEPHL1, KCNJ2, NGFR, CLSTN1, FGF5, CYP11A1, RIPK2, CCL2, FOXF1, PLCZ1, HSPA6, ARPP21,
IL18RAP, SOAT2, ADTRP, SQSTM1, STC2, IL20RA, RAB8B, C5orf46, TNS1, FBN2, BTNL9, IER3, LAMC2, SLC44A5, ALDH1A1, IQUB, GRHL1, CASQ1, GLMN, BCL2A1, TNFAIP3, MFSD2A, KRT27, SRPX2, CDH6,
FRZB, UNC5D, BEST3, FGF7, RHOB, ADAM32, TSPAN2, IL33R, HAPLN1, GAGE12F, DHRS2, TEX30, SPON2, RELN, XDH, ALOXE3, IGFL2, SLAMF7, DNAH10, DSC3, IL1RN, SERPINB5, C1orf116, PTGER3, CDH19,
SIGLEC9, BTBD16, ARHGEF4, CLDN7, RASSF6, MTSS1, TCF7L1, H2AC6, CDA, FAM110B, CD4, FGF13, S100A9, FGA, PTPRD, CLCA2, ITGA7, NT5E, SELE, MMP1, SEC14L4, KCNA2, FAM194C, DUSP10, TMEM45A,
CCN4, TCF7, CUX2, ARSI, ORM1, MAGEA2B, LYPD3, FHAD1, SALL4, AGAP2, ADGRG3, EPS8L3, ACOX2, KCNC4, CCR7, ESRP2, FABP6, GPR87, CCL20, IER5, DPP4, FAM107B, ERMN, KDM7A, MGAM2,
SAMSN1, PDE1B, SPSB1, FLRT3, MAGEA3, DGKB, KRT3, CEBPB, JUN, MUC5B, CD1D, OCA2, ARHGEF2, RFPL4A, ENTHD1, BGN, TMEM98, TSLP, ADGRV1, AIM2, RHOD, NPFFR2, PTPRH, RIOK3, PAH,
NWD2, GDF11, SHISA3, TM4SF19, LZTS1
